Organism: Homo sapiens
Source: Enrichr library L1000 Kinase and GPCR Perturbations
Set type: genes differentially expressed after knockdown, knockout, mutation or overexpression of the named gene
Resource: https://clue.io/

Up-regulated or higher (300):
ABHD18, ACTR5, ADCY9, ADGRG1, ADPRH, ADRA2B, ADRB1, ADRM1, AGAP2, ANKRD34C, APOL3, AQR, ARHGAP45, ASTN1, AVPI1, AXIN1, B4GALT7, BCAM, BCAR3, BRD4, C2, C3orf36, CA8, CAB39L, CABP2,
CACNB4, CACNG2, CACTIN, CAPN5, CARD14, CARD9, CBARP, CCDC30, CCDC33, CCDC70, CCND2, CD300C, CD58, CDH20, CDKL1, CFAP45, CHPF, CIB1, CLCN7, CLK3, CNNM4, CORIN, CRHR1, CRYBG2, CSNK1G1,
CSNK2A1, CUL5, CYBC1, CYP2A7P1, CYRIB, DAB1, DCLK2, DEAF1, DHX16, DKFZP434A062, DLEC1, DLG3, DLGAP1, DLX4, DMXL1, DVL2, EDA, EGOT, EPN3, EPX, ESRRB, ETV3, EVX1, EXD3, FAABTP,
FAM131B, FAM168B, FCAR, FETUB, FGF21, FGF22, FOXN1, FYN, GABARAPL3, GABRB2, GAD1, GALR1, GALT, GAST, GBX2, GFER, GFRA4, GIPR, GJA8, GNAT3, GPNMB, GPR17, GPR20, GPR25, GPR27,
GPR68, GPX5, GRIK4, GRIN1, GRIN2B, GRIN2C, GRIP1, GTF2F2, HCLS1, HECA, HECTD3, HEPH, HGH1, HK3, HLX, HMGN4, HOXB8, HPCAL4, HTR2A, IFNA17, IFNA4, IGH, IGHG1, IL5RA, IL9,
IMPG2, ING4, IPO4, IQCH, ITPR2, KCNA10, KCND1, KCNG2, KCNJ5, KCNJ9, KHNYN, KIAA0509, KIAA1614, KIFC3, KLHL1, KLHL35, KLK14, KRT16, LAPTM4A, LCOR, LECT2, LINC01565, LINC01587, LMF1, LOC100130741,
LOC100507619, LOC145678, LRTM1, LTA, LTB4R2, LUZP1, LZTS1, MAG, MAGEB4, MAMLD1, MAP2, MAPK10, MAPK8IP3, MAPKAPK5-AS1, MAPRE3, MASP1, MAT1A, MC2R, MEF2D, MEPE, MEX3D, MGAT5, MLL4, MMP17, MMP24,
MOCS1, MTMR8, MYCL, MYT1, NCS1, NDUFA7, NEUROG3, NFIL3, NIN, NIPAL2, NPY4R, NR5A1, NR6A1, NUP160, NYX, OCLM, OLAH, OR3A2, PAK5, PAOX, PAX1, PBX2, PCDHB1, PCDHB6, PCSK2,
PDE1B, PDGFB, PHACTR4, PHF24, PLCD1, POLR2L, POLR3E, POU6F2, PPAN, PPP6R2, PRCP, PRDM11, PRDM12, PRO2012, PRODH2, PRR14, PRSS12, RAB27B, RBCK1, RBM15B, RCE1, RGR, RGS3, RIPOR1, RITA1,
RNF19B, RRH, RS1, RXRG, S100A5, S100G, SAA3P, SAMD4B, SATB2, SBF1, SEC14L4, SEMA7A, SEMG2, SERPIND1, SHARPIN, SLC10A1, SLC26A4, SLC2A4, SNPH, SNX3, SOCS7, SOX1, SOX14, SPART, SPMAP2,
SPR, SUSD5, SYN2, TAC3, TAF1C, TAF4, TAF9, TAOK2, TAS2R16, TBC1D29P, TCF20, TCTN1, TEAD4, THRA, THRB, TLR3, TLR6, TMEM151B, TMOD2, TMOD3, TNFSF12, TNNI3K, TPCN1, TPT1P8, TREH,
TRIM17, TRIP13, TRMT9B, UBE2W, UBXN6, USP13, USP25, USP29, USP46, USP49, VPS50, WRAP73, WTAP, XCR1, ZBED4, ZBTB7B, ZFHX2, ZKSCAN1, ZMYM4, ZNF273, ZNF287, ZNF460, ZPR1P1, ZSCAN32, ZSCAN9

Down-regulated or lower (300):
UBQLN4, DLK2, MFGE8, HNRNPH1, PPP1R3D, CDC5L, ERVMER34-1, YES1, LOC100130331, TLE1, DYNLT3, KIAA0894, CCDC25, RNASEH1, TRRAP, LSM14A, STUB1, FNTB, CUL2, MED7, NUDT13, TMEM9B, EP400, HOXD9, TUBGCP5,
CDCA3, AK2, GGPS1, MYL12A, NGFR, PCDHA5, ATP7A, ZZEF1, NKX2-8, TMEM238L, LMCD1, MOB3B, MTMR9, CYB5R4, CFAP74, BABAM1, DMAC2, SGSH, EIF4G2, CHRD, LAMB2, SEPTIN2, AMBRA1, YAF2, WDCP,
TRAF3, KDM4D, C10orf88, MAGI1, SLC66A3, PNLIP, SOAT2, GADD45GIP1, STAM2, SPACA1, CLCN1, GAPDH, STAU1, H2BC11, TRPV1, GNG11, PFAS, POLR2J4, HAUS2, ZFAND6, CORO1C, TIMM22, CHD9, CALU, SNIP1,
TIMM8A, MRM2, ATF5, HARS1, IL15, ELP5, PRKN, TEDAR, FTSJ1, ATP5PF, IFT56, AHNAK2, NADK, LDHA, TMPRSS5, SLC75A1, IFT20, NPAT, ASTE1, TNIP1, NUDCD3, TAF7L, GALR3, ZSWIM1, CD180,
IRS4, EPHA5, MCOLN3, ABCA3, BRMS1, STK25, JPT2, NUP62, CRYGC, HSD17B10, SLC9A1, CDC25A, EXOG, SLC35B1, SUZ12, CHTOP, FBP2, AGER, EID1, KCTD7, TM2D1, PTMA, CNOT1, SERTAD2, GABPB1-IT1,
HADH, USP24, LDHC, DGKZ, KPNA1, SIGMAR1, TINF2, SP110, PPCS, ANKRD36BP2, ATP5F1C, VSX1, LBX1, LMAN2L, RINT1, RNF8, IDH3G, BACE1, CLEC4M, RPN1, LIPE, PSMD5, TAOK1, ESYT1, AGFG1,
PCDHGA9, YIPF5, JMJD1C, RNGTT, ICMT, RPS29, MARCKS, CYP2R1, RGS12, WEE1, HIPK3, RIF1, DIABLO, DST, BET1L, IL19, ADAMTSL2, STX2, FLJ20712, CPEB3, CLCNKB, OSGEP, ACTMAP, ATP6V1G2, KLHL25,
LOC100128640, PBRM1, MT1G, NPAS2, ZSCAN12, NSDHL, BIN3-IT1, PIK3C2B, JADE2, RTF1, CDKN2B, RGS9, GPSM3, USP47, RPS3, ZBTB6, PNPLA3, SLC31A1, CGRRF1, DCLRE1B, NFU1, LAMA2, PFKFB4, SNHG20, BLCAP,
TMEM50A, NDUFV2, COPG1, MAP2K5, MBTPS2, ORM1, NRCAM, H3C6, KDM4B, PSME3, TMEM115, SCAMP1, EBNA1BP2, CNPY3, ACAT1, USP32, NUS1P3, PLEC, TLX1, KRT84, CRCP, SMAD6, ENO1, CELSR3, RBM19,
KIN, SLC7A10, DHX34, PSMD11, XKR8, SLC20A1, BHLHE41, SPTBN1, MAST4, SLC25A16, ZNF587, TAPBP, CD3G, ACTR8, ADIPOR2, ANKRD7, KCNJ14, PPIA, CDH7, PSME2, BRAP, SYT12, RDH14, CHD3, USP36,
SLC16A10, ABO, IFRD2, PDPR, VPS37A, SMG6, TEX10, MTNAP1, SCAND2P, MRPL44, SDF4, VPS37B, PHF20, MAT2A, GMPPA, ALPL, PRKAR2A, GGA2, POU5F1P3, GNAI3, TTPA, DUSP3, FUBP3, FBXW4, ZW10,
ABHD10, FOXL1, SUPT16H, EPHB2, RGS16, TMPO, DUX4L8, C8A, GSTZ1, SOX30, SH3YL1, TUBG2, MYEF2, ZCCHC4, AP2B1, HNRNPU, RHBDD3, AGRP, DENND4B, SREK1IP1, SCAMP4, ZKSCAN5, TAFAZZIN, TMEM8B, SNRPA1

Gene set: F2RL1 knockdown 96h HT29
